Organism: Homo sapiens
Source: DSigDB
Evidence: expression signature from Connectivity Map microarrays

Down in HL60 cells (105):
WT1, TTC27, DDX21, AK2, DLX2, NOP16, PES1, MFNG, ADGRA3, SEH1L, FKBP4, GAR1, TWNK, CHST12, CCNA1, SLC25A32, CTPS1, LGR4, STOM, DKC1, IRF8, PUS7, SPP1, COQ8A, SLC19A2,
MYCBP2, SLC5A6, NOC3L, RUVBL1, CLUH, MYC, TAF4B, GNL3, NIP7, PNO1, PTGER4, SNORD19B, MDN1, MRTO4, SCARB1, WDR74, TASOR2, BCL2, PUS1, FARSA, UBE2J1, ADRB2, EIF5B, CCDC85B, PSTPIP2,
PUM3, BCL11A, NDUFAF4, TRMT1, RBFA, EIF3B, SLC39A14, PRTN3, BOP1, MIR664B, ABCE1, NOLC1, UTP20, TERT, MRPS12, SLC29A2, WDR12, EBNA1BP2, WDR3, PFDN2, DDX10, RIOX2, ENDOG, TFB2M, PFKP,
HGF, ERLIN1, SPTBN1, PWP1, GSPT1, FASN, IDH3A, ACACA, POLR1C, SDF2L1, RRP15, IFRD2, PRPS1, TOMM40, RPP40, PAK1IP1, PFAS, FUT4, SNORA56, COA4, TRIM14, SCO2, CA2, ZNF593, CCDC86,
SLC16A1, FAM216A, NAT10, AKAP1, MAK16

Up in HL60 cells (81):
TIMP1, CDK19, TREM1, CSGALNACT1, LPXN, SIPA1L1, ACTG1P4, DOCK4, PTPRE, SAT1, RGS2, KYNU, MX2, AMY1C, LITAF, SLC26A2, CREM, WIPI1, GABARAPL3, SH3BP5, PACSIN2, ANXA1, PADI4, FTH1, BEX1,
CTSB, CDKN2C, PLA2G7, GALC, CCNG2, GCC2, HLA-DRA, ADD3, H2BC5, AMY2B, TPM4, GPR183, MAFB, CD55, SDC2, GNG7, FLRT2, MT1H, KRCC1, AMY1B, GABARAPL1, CD86, E2F8, CHN2, THBS1,
SEL1L3, YPEL5, SAMSN1, FTH1P5, AMY2A, EPB41L3, ARHGEF40, RAB31, H2AC6, ASAH1, MEF2C, TNFAIP6, NAMPT, LOC100506718, PPP1R16B, AMY1A, BAZ2B, AKAP13, MICAL2, MT1F, PLSCR1, SLA, CD38, PDE4B, APOBR,
IL10RA, AXL, CCL20, FCGR2A, MT1X, ARL4C

Down in MCF7 cells (1):
- BAX (BCL2 associated X, apoptosis regulator)

Up in MCF7 cells (2):
- SLC7A11 (solute carrier family 7 member 11)
- DDIT4 (DNA damage inducible transcript 4)

Down in PC3 cells (2):
ADK PRKAR1A

Up in PC3 cells (2):
- ATXN7L3B (ataxin 7 like 3B)
- LDLR (low density lipoprotein receptor)

Compound: bromocriptine
